CPC004 VCAP 6H-BRD-K87343924 (wortmannin)-10.0
Homo sapiens, Enrichr library LINCS L1000 Chem Pert

Set type: genes differentially expressed after treatment with a drug or compound
Resource: https://clue.io/

Up-regulated or higher (56):
SYK PTGDR SGF29 NOTCH1 ARID5B KRIT1 CDC45 DNAJC6 ADCY9 ABCA5 ABCA6 KCNJ5 CCNA2 ITGB5 GPAA1 CDKN2D ACSF2 BLK AXIN1 MTMR7 CERS4 TLCD3A APOE CFH SKIC2
GPER1 CDHR1 PUDP DSG2 MEIS3P1 NTRK2 NCR3 AICDA ACTB ASIC2 CHRDL1 NAXD MAP2K2 CBFA2T2 ZWILCH AKR1C3 DDB2 CLCN7 CLEC4A NBR1 APPBP2 ERLIN1 CLPX AKT1 STX1A
CDC14A GNB5 CAPN10 PKIG XBP1 ADCYAP1

Down-regulated or lower (15):
ADCY2, AFF1, HLA-DRA, BCLAF1, TIMM9, ZNF232, APOE, CHMP6, ICAM3, APOOL, ACOX1, NRIP3, CAPN2, ATXN2L, BCL2L10
